MIR126 OE human GSE40458 sample 2334
Homo sapiens, Enrichr library Gene Perturbations from GEO

Study: GSE40458
Set type: genes differentially expressed after knockdown, knockout, mutation or overexpression of the named gene
Resource: http://www.ncbi.nlm.nih.gov/geo/

Up-regulated or higher (288):
CD93 MYO3A LOC391003 FUBP1 GTF3C3 TRA2A MIR149 SLC5A3 TNFRSF10D NRIP1 GPR176 ENDOU UBE2T SLC27A4 SSX3 RBP2 ENPP4 AQP3 INTS6-AS1 CLEC2B MIR155HG HLA-G TRAF3IP3 TMEM158 MIR218-2
MIR1282 LIN28A MAML3 SNORD19 APC E2F1 ZNF362 HSF2BP GPC5 SAMD8 FADS6 LINC00667 CYP1A1 IPCEF1 COX11 ZFHX4-AS1 H2AZ2 PLEKHH2 ULBP2 DNAI3 TMC4 CXCL1 RFLNA UTP15 LOC729950
B3GALT1 TMCO5A POLDIP2 LRRC18 SLC35F2 TBX21 NPR2 AMELX ZNF418 LINC00515 ZSCAN22 MIR1299 SCARNA3 CAV3 ALDH1A1 COQ4 LTB LOC100128573 RPL15 TTC24 BDP1 POM121L2 CLLU1-AS1 LINC00968 GOLGA4
ALKBH5 FAAHP1 ZNF124 SMIM43 RPL21 GINS1 PRDM1 SARAF SNORA62 SLC40A1 KCNE1 SNORA59B SSC4D MYLIP OR2T4 DLGAP4-AS1 VWCE C15orf62 MLH3 PPP1R3F MAN2C1 CIITA HMOX2 PLK3 VPS26A
TEX22 KCNJ18 OR10A3 CLDN3 GPNMB CCSER1 ZNF85 DMBX1 RASL11A MSX1 RND3 SLC39A10 EGR1 SLC35F5 FREM1 LINC02209 SNORD103C LMBR1 APLN HLA-DPA1 TSPY3 MBNL1-AS1 BMP5 LINC01000 MIR1263
CISD3 FNTA CNTFR-AS1 FBXL20 LY96 MTRF1 DDX52 C17orf67 RFPL1 SMC6 THUMPD3-AS1 ITIH3 TAF13 LOC100132352 ZNF575 VSIR CSTF2T TTC17 LMTK2 LINC00583 PNMA1 UTP20 PGAP2 FGF16 ZNF610
PINLYP PTENP1 NPR1 TUT4 MIR196A1 SEMA3A ZNF488 OR7G3 CCDC180 OIT3 SMIM8 COL4A2 PRSS45P LINC01554 REEP1 VPREB1 IFI44 EPS8 FETUB AK3 UROC1 CDON TNFAIP3 PDIA6 PRSS2
ZNF776 CEP164 DENND2A MIR23B CALM1 PFN3 RNF2 MIAT OVCH1 MIR526A2 PRSS55 ANXA5 SOS2 AQP2 GALNT10 WAPL HEG1 ZNF93 YKT6 C21orf58 RPL37 MIR24-2 ZNF267 PLA2G1B CNOT6
ZDHHC15 EVX1 GBP4 NELFA GBP3 PIK3R3 PP14571 INMT CXCL13 VPS52 AGAP2 SDHAF2 OCLM AGAP2-AS1 CCDC39 ETS2 PDE1B RSBN1L ST7-OT3 OGFR SNORD10 MAFK C21orf91-OT1 C8A USP9X
HOMER3 IL17RA DTX3L C20orf96 LOC100505715 ARID3A EML4 KRT10 UGCG PTGES SPMIP5 VTI1A MIR202 AP5B1 NUDT17 NUP93 TRIM61 SIGLEC14 TYW3 CCDC81 CHST13 PIAS1 GAREM1 EGFL7 RORB
SEC61A2 CFAP97D1 CCDC166 RGPD6 CYP26C1 HLA-DRA PRR15 SLC1A2 ASPDH ZNF585B PPP5C RC3H1 NUGGC PSAPL1 CDH20 SPACA4 ZNF667-AS1 SNHG28 IFI44L ZNF211 MEG9 CNOT2 SNORD66 ARIH1 TBCK
SNORD95 FAM114A2 FOS RIC3 KIF3A CXCR3 NPR3 MIR759 TRIM22 MIR548C TYROBP MIR1296 CGAS

Down-regulated or lower (312):
ABCC3 AGO2 AKT2 ANKRD33B ANLN ANO6 ANP32A ANP32D AP1M2 APOC1 ARHGAP21 ARHGAP33 ATF7IP ATP6V1D ATP9B B4GALT4 BLVRB BPY2C C1orf159 C3orf49 C5orf15 C5orf46 CALD1 CALR3 CATSPERG
CCDC106 CCDC116 CCDC124 CCDC160 CCDC28B CD226 CD300LB CD47 CDH1 CDH12 CDKN2AIP CDRT15 CFAP47 CFLAR CHGB CHST12 CHST2 CITED2 CLEC1B CMC1 CNGA4 CPNE1 CPSF7 CRYGD CTSG
CXCR2P1 DCBLD2 DCXR DDX27 DDX28 DEF6 DENND2C DHRS13 DLG4 DNAAF3 DNAJC11 DNAJC13 DNM3 DSN1 DUSP3 EFHD2 EHD1 ELANE ELOVL7 ENDOG ETV3L EXOSC3 F13A1 FAAP100 FAM106C
FAM124A FAM174A FAM180B FAXDC2 FBXL14 FGD3 FPR2 GABRB2 GABRE GALNS GARNL3 GIGYF1 GIMAP4 GMEB2 GNAZ GNE GP1BA GP9 GPATCH11 GPR139 GPR20 GRAP2 GSC2 GUCY1B1 H4C11
H4C13 H4C6 H4C7 HAVCR1 HBA1 HBA2 HBB HBBP1 HBD HBE1 HBG1 HBG2 HBQ1 HDC HECTD2-AS1 HGS HIPK2 HOXD12 HPSE HSPA1A HSPA6 HSPB6 IFNL3 IQCN ITGA6
ITGAV ITGB3 KBTBD8 KCNAB3 KIFC3 KLB KLF5 KRTAP1-5 KRTAP20-1 KRTAP21-2 LGALSL LINC00301 LINC02914 LOC100131174 LOC100190940 LOC100192426 LOC100652930 LOC101929622 LOC152225 LOC643201 LOC644145 LOC644936 LOC646471 LRCH3 LRP4
LRRC3 LRRC32 LRRC7 LSM7 LTBP1 LTBR LY6G6D LYL1 LYSMD1 MAGEB10 MAOA METTL27 MIR125B1 MIR130A MIR1537 MIR16-1 MIR217 MIR299 MIR410 MIR520H MIR524 MIR525 MIR610 MIR99A MOB3A
MOGAT3 MPHOSPH6 MPO MPP7 MS4A3 MSH4 MYO16 MYOM1 MYOZ2 MYZAP NAPRT NAT1 NCKAP1 NCKAP1L NDUFA5 NDUFS8 NPM1 NPW NSMF NXT2 OC90 OR52E6 OR52N1 OR5T1 PBX1
PCDHB6 PF4 PGM5-AS1 PGRMC2 PHF10 PHLDB1 PIK3CB PIK3R2 PKD2L1 PLA2G12A PLCB3 PLEKHF1 POLR2L POMT2 PPBP PPP2R2D PPP6R1 PRKG2 PRSS35 PRSS48 PSTPIP2 PTN PTPRH PVALB RAB13
RABGAP1L RBPMS2 RBSN REEP6 REST RGS6 RHAG RNA28S5 RNASEH2B RNF182 RNU4-1 RNY1 RNY3 RPL35 RRM2 RSPH1 S1PR5 SELP SF3A2 SH2B2 SH3GL1 SIGLEC16 SKIL SLC16A10 SLC20A2
SLC22A24 SLC35B2 SLC39A6 SLC46A3 SLC7A5 SLPI SMAD6 SNAR-I SNORD104 SNORD113-8 SNORD114-11 SNORD33 SNORD3C SNORD48 SNORD68 SPA17 SPNS1 SPRR2G SPTA1 SRSF1 STAM2 STMN3 SYT5 TAF10 TFPI2
THBS1 TIPE3 TLCD4 TMBIM1 TMED8 TMEM225 TMEM72-AS1 TOB1 TPM1 TRAM1L1 TREML1 TRIM26 TRIM43 TSPAN9 TSR3 TSSK4 TUBA1B TUBA4A TUBB1 TUBB2A UBA7 UCP1 VAMP2 VPS35L VWF
WDR93 WIPI1 XG XK YARS1 YIF1B ZBTB37 ZC3H3 ZFHX3 ZNF415 ZNF787 ZNF79
